Genes Up-Regulated In iSPNs Of 6 Mon HdhQ111 Vs HdhQ20 PMID32681824
Mus musculus, Enrichr library HDSigDB Mouse 2021

Study: PMID:32681824
Set type: gene signatures collected for Huntington's disease research
Resource: https://www.hdinhd.org/

Genes (781):
Adamts9, Stx17, Notch1, Marchf8, Tet3, Bcl6, Snx18, Phldb1, Kctd7, Clu, Msi1, Ppp1r3d, Tubb2b, Lrrc9, Arx, Lrig2, Ipmk, Arhgap21, Cdca4, Aldoc, Usp53, Aph1b, Arhgap23, Bgn, Rnf13,
Rhou, Cers5, Disp1, Rnd3, Ppp1r13l, Onecut2, Retreg1, Rcbtb1, Ubxn7, Pcdhac1, Fem1b, Cdc14b, Akap7, Ctnnd1, Prickle2, Lnpk, Homer2, Trim65, Pak5, Shisa5, Cxcl14, Zbtb7b, Slc35b3, Slc6a11, Strip1,
Qser1, Zcchc3, Dnaaf5, Kcnc1, Plxdc2, Kmt2c, Dicer1, Sptbn1, Fezf2, Abhd14b, Abcb10, Khnyn, Chd9, Pld1, Chpt1, Rbm11, Prex2, Tvp23a, Celsr1, Ctr9, Stradb, Aqp4, Lancl2, Ss18, Usp24,
Rabgef1, Rsad1, Vps54, Ythdf3, Mfap3, Cdc42ep1, Sptan1, Gatm, Flnb, Gpx7, Marcksl1, Faf1, Pde9a, Septin4, Ufsp1, Ildr2, Prdx6, Dnajc18, Sema6a, Stmn2, Tmem123, Dnmt3a, Mindy2, Nrxn1, Ndrg2,
Fam114a1, Acvr2a, Lrrn3, Adgra1, Kcnj2, Kbtbd8, Ylpm1, Cspp1, Eps15, Sema4b, Kank2, Jmjd1c, Snai2, Foxo3, Cdon, Myo19, Uspl1, Dtna, Dhrs7, Cobll1, Taf2, Hltf, Zc3hav1l, Pdgfra, Ssh2,
Tmem170b, Cln8, Otud7b, Gja1, Vps37c, Map3k9, Nudt4, Thada, Zbtb34, Drc8, Alg6, Scaper, Prepl, Ids, Mical3, Hepacam, Eya1, Usp40, Abtb2, Amot, Slf2, Nol3, Smyd2, Kif11, Dync1h1,
Prrg3, Vamp3, Atg7, Vsnl1, Gnptab, Arrdc4, Slc2a1, Ptprd, Nav2, Syt7, Nhsl1, Prdm4, Ficd, Rpph1, Tmeff2, N4bp2, Fadd, Wdfy3, Pura, Fa2h, Ermn, Dync2h1, Trib1, Iars2, Sobp,
Ebf1, Chd7, Cst6, Sp1, Aldh9a1, Kcnj10, Trps1, Stxbp3, Lcor, Flrt2, Dgka, Gng3, Gstk1, Zyx, Fhl1, Pigl, Bpnt2, Pnma2, Kctd3, Nfix, Rfx7, Thtpa, Cgref1, Gss, Stk40,
Rnf157, Tor1aip2, Nop14, Sall1, Gdf11, Usf3, Slc1a3, Wasf3, Hmgn3, Eef2k, Gxylt1, Golm2, Arid5b, Ankib1, Ppp6c, Mnt, Cpd, Trim71, S100a16, Ifngr2, Setd5, Ube2ql1, Nek7, Acsl3, Umps,
Pkp4, Tmem278, Cep97, Pgap3, Suox, Ankrd34c, Gid4, Ddr1, Chic1, Slc12a4, Gnai1, Fgf1, Dusp16, Ss18l1, Lcp1, Tnrc6a, Tjp2, Lpp, Slc19a2, Pou6f2, Stk17b, Lrp8, Psd2, Asah2, Cwf19l2,
P2rx7, Rasa2, B3galt1, Plagl2, Smad7, Sparc, Snx33, Gpam, Ttyh2, Gls, Gkap1, Amer1, Zscan12, Wls, Ptprg, Smc4, Pikfyve, Zfp36, Pik3ca, Ogfod3, Slc10a4, Rnf141, Stk38, Cep192, Adamts4,
Cspg4, Gpc6, Sorl1, Pter, Stk3, Gas2, Spop, Enah, Crebzf, Cds2, Amigo1, Atl3, Plpbp, Akap12, Slc38a4, Rev3l, Plcl1, Syce2, F3, Ppp1r15b, Rab31, Zbed4, Dpysl4, Pdlim5, Elk4,
Slc7a5, Eml6, Hcn1, Fam78b, Edem1, Zeb2, Pon2, Kctd18, Nrbp2, Tspan6, S100b, Fam3c, Gng4, Map3k2, Atf7, Nras, Cbfb, Tenm3, Ank2, Amotl1, Arhgap11a, Nup98, Clic4, Lamp1, Naif1,
Myt1, Lhx8, Htr5a, Klhl24, Ttll4, Glis2, Setbp1, Gpr108, Rdx, Lifr, Glra2, Dpysl3, Megf8, Cpeb2, Bmpr1b, Cep89, Timp4, Selenop, Galk1, Hacd1, Fgfr2, Ankrd52, Lims1, Agl, Clcn5,
Gprasp1, Cflar, Htr1a, Lasp1, Lrrc58, Pank1, Rps6ka1, Snap23, Cntnap4, Ptprz1, Gprc5b, Bach2, Armcx4, Rab2b, Kif16b, Tead1, Hopx, Rin2, Mtf2, Uprt, Gprasp2, Iqsec3, Stard13, Capn5, Tox,
Mfsd6, Cdr1, Coq3, Gab1, Gstm2, Sbno2, Dpp10, Robo1, Srebf1, Atp6v1a, Cd2ap, Ubr4, Atxn3, Pttg1ip, Lbh, mt-Co1, Marcks, Tulp4, Fmo5, Pcdh10, Laptm4b, Prxl2a, Phtf2, Sp4, Tet1,
Fhod3, Hivep1, Tatdn1, Emx2os, Megf10, Rad21, Tbccd1, Sox11, Rapgef4, Kcnb2, Mybl1, Mir670hg, Copb2, Maob, Nckap5, Gabpb2, Plpp3, Ubr1, Arl5b, Oxr1, Snupn, Shc1, Pigm, Bmp2k, Rasal2,
Olfm1, Uhmk1, Bcas1, Arrdc2, Tmem130, Fgd4, Clmn, Fat1, Fjx1, Sox6, Tspan4, Gltp, Ptar1, Gtf2a1, Tceal9, Lysmd3, mt-Cytb, Arhgdig, Fmnl2, Disp2, Ctsd, Cox19, Rhog, Insr, Pde3b,
Stat1, Prr12, Zbtb5, Cabyr, Atad2b, Pcdh19, Exoc2, Phlpp2, Zbtb41, Pcyt1b, Myo6, Myadm, Knop1, Adamts5, Rap2c, Rabggtb, Slc39a6, Cln6, Gprasp3, Olfml1, Rnf213, Nudt12, Tlcd3a, Clstn2, Orai1,
Cenpt, Hus1, Nek6, Plcxd2, Epdr1, Ddah1, Dip2a, Rtl4, Sned1, Phyh, Scnn1a, Gpd2, Irgq, Acadl, Mettl14, Kcnn2, Tubb2a, Mapk7, Fos, Fbxo34, Apmap, Camk2d, Atad3a, Spast, Timp3,
Mtss1, Neo1, Rras2, Hexb, Lats1, Ifitm2, Plk4, Psat1, Mex3a, Ercc5, Cnp, Arfgap3, Atp1a2, Cbs, Pogk, Hsd17b11, Sec63, Mast4, mt-Nd1, Prkdc, Dpy19l1, Natd1, Rnf170, Dscam, Mblac1,
Wdr44, Slc1a2, Kif21b, Hipk2, Slc39a1, Myo1d, Zfp41, Ache, Polr3g, Rps6ka6, Parvb, Cav2, Traf4, Yipf6, Agpat4, Mycbp2, Pls3, Plp1, Smurf2, Pou2f1, Enho, Man1c1, Msantd3, Mlip, Lman2l,
Pip4k2a, Tmem62, Pank3, Nlk, Sqle, Drd1, Mid1, Ewsr1, mt-Nd5, Dtx4, Parm1, Ankrd40, Lipa, Gse1, Arl4c, Drc2, Atp6ap1, Foxn3, Sox21, Pcdh9, Herc1, Maml2, Ano6, Fam135a, Asph,
Lsamp, Cst3, Insyn2b, Ccdc9b, Lrrn1, Dcx, Myrf, Abhd18, Norad, Nacc2, Zfhx4, Mobp, Nde1, Sestd1, Slc4a8, Ptch1, Cep350, Rdh10, Pygb, Synj2, Gas2l3, Sema3d, Gna13, Fbxw8, Eda,
Afap1, Fryl, Hbp1, Rbpms, Tmem255a, Syp, Baz2b, Pde3a, Slc5a3, Polr2a, Lrfn1, Tet2, Ldlrad3, Upp2, Bahcc1, Slc20a1, Fam184a, Rnf182, Adat1, Stk35, Mideas, Rac3, Cntrl, Pacs2, Cdc42ep4,
Reep3, Cadps, Anln, Stt3a, Sh3bgrl, Sh3glb1, St18, Alg11, Lemd3, Lrsam1, Lnpep, Slc36a4, Cfl2, Gdi1, Tspan2, Tmem229a, Rapgef3, Ptprs, Mat2a, Fbxw7, Arrdc3, Kcnt2, Endod1, Akap8, Stx16,
Papss1, Cracd, Slc16a14, Kif1a, Rab37, Matn2, Nfatc3, Lman2, Yeats2, Rab21, Snapin, Hsdl2, Tcf4, Heg1, Prpf4, Pfdn4, Wasf2, Shroom4, Vezf1, Tmem18, Haus6, Tor1b, Zdhhc7, Xiap, Lpcat3,
Bach1, Gbe1, Ppm1l, Ncor1, Cpt1a, Pabpc4l, Ubr5, Marchf6, Btg2, Fam220a, Kat2b, Jazf1, Kcng1, Capza1, Nktr, Ahi1, Fam107b, Mettl27, Wscd1, Ccdc71l, Gpr37l1, Fam76b, Calu, Pum2, Kdm6b,
Pcdh20, Traf6, Me1, Stxbp6, Phactr2, Gab2, Ddias, Gli2, Hcfc2, Pnpla2, Faim2, Fam199x, Elovl5, Tmem184b, Mast2, Lzts2, Acot1, Lig4, Kcnj3, Zfp36l2, Sox13, Nwd1, Usp34, Elovl7, Pigz,
Mtss2, Slc30a7, Fem1c, Ric3, Nap1l5, Gmppb, Cep295, Slc38a3, Maoa, Ptbp1, Hif3a, Zbtb37, Serpinf1, Cited1, Mri1, Yod1, Kndc1, Serp1, Macf1, Kif5a, Rnf38, Lats2, Nfatc2ip, Plod1, Abhd5,
Eif4a2, Bsn, Ubn2, Cxxc4, Flcn, Slc1a4, Gcsh, Hnrnph2, Ttll5, Hic2, Nbas, Ranbp6, Ppp1r3c, Arhgef28, Cald1, Magt1, Tmem178b, Tnrc6c, Mier1, Med12l, Ncor2, Ankef1, Kcnk9, Skp2, Lix1,
Plaa, Nol4l, Bcor, Fmn2, Slitrk5, Raph1
